# VWA1

Organism: Homo sapiens
Source: CM4AI KOLF21J CRISPRi Gene Perturbation Atlas, Harmonizome

Up-regulated genes (204):
CNP, ADAMTS15, POSTN, NFAM1, NKPD1, SEC23A, KDM2A, KCNF1, ASAH2, PLAC8L1, CAND1, KCNJ9, HNRNPAB, CCDC198, SYT1, RPUSD3, DRC7, SLC28A2, WDR97, CFAP206, CLEC20A, CD34, CABCOCO1, NPAS4, GATA6,
SBSN, TMED2, BLK, THBS4, RTN4RL1, PLA2G5, H3-5, RNF224, OR56A3, ZNF703, TULP3, ZNF142, DDI1, SIGLEC11, CAPN15, DPAGT1, EPB42, SMPX, MYF5, LOC102724877, HYAL4, ENTHD1, TMEM52B, TLE6, FNDC8,
ACSM2A, SPDYE9, HMX3, ZNF705D, KATNAL2, LY6G6D, NXPE4, SLAMF6, CLEC4C, CDK13, PIWIL1, TXNDC16, PCGF1, PKP3, SERPINB7, IMPA1, CCDC9B, SCNN1B, BAIAP3, VSX1, IMPG1, ACACA, EFCAB9, TRPM5, DAND5,
TSPAN16, EML1, CD163, COX7B2, PTPRH, MAEL, CYP2W1, PARP11, PRR14, KATNBL1, PRR4, BFAR, IL9R, LSM3, ZNF503, SULT6B1, CLIP2, GPR55, MEI1, PCDHAC2, FOXD1, SPACA3, MIOX, KCND3, CALHM5,
APLNR, MATN1, MMUT, SLC39A1, PXT1, CSNK2A2IP, BROX, TMEM156, ACP4, C1GALT1C1L, GRXCR1, RLBP1, RPS6KB1, CD274, NEURL1B, POF1B, KIAA0408, SCN10A, NTRK2, FAM163A, CLEC5A, GALNT5, IL22RA1, RAX, KLHL41,
MINAR2, BFSP2, QNG1, LRRC71, MYEOV, EDEM3, MAP1LC3C, CGA, ZNF160, MAJIN, GPR149, TMIGD2, METTL21C, ZC3H7A, RABEP2, OR11G2, M1AP, GIMAP4, LRRC56, PECAM1, PDK4, KCNK3, FZD1, CBLN3, SMLR1,
RBBP8NL, MKKS, GSC, XDH, ASB9, PFAS, PGLYRP2, THBD, TUBA3D, SLC26A9, CTSF, NAA11, CRYGN, GRAP2, SPINT3, PLA2G2F, MISP, RNF17, GPX3, SLC24A4, ALOXE3, AKR1C8, NPIPB8, GNAT3, DYNLT4,
SLC7A3, EXTL1, SASH1, RNF222, PRR27, OSBPL11, LY6H, NDST4, SMURF1, SMAD4, CD14, ANXA13, PCDHB1, PADI1, PDIA2, NKX6-1, CERS2, FOXP3, POU3F2, GPS2, PKP1, FBXO45, NXF3, SLC24A2, MSMP,
KLK6, MARCHF11, LAMP3, TEX53
